Gene set: Brivudine_LS 180
Species: Homo sapiens
Database: Harmonizome dataset Tahoe Therapeutics Tahoe 100M Perturbation Atlas
Description: Brivudine perturbation in LS 180 cell line (Tahoe Therapeutics)
Set type: drug perturbation
Association: gene-drug perturbation associations by differential expression of gene following drug perturbation
Measurement: gene expression by RNA-seq

Increased expression (100):
HSP90B1, GAPDH, PTMA, HSP90AB1, HSPA5, TPT1, SLC12A2, HSP90AA1, B2M, RPS8, RPS6, FTL, CALR, ENO1, RPS12, EEF1A1, RPLP2, RPL12, RPS19, RPLP1, AREG, RPS3, RPL23, RPL26, EEF2,
ATP1B1, VEGFA, LDHA, DSPP, PPP1R15A, UBC, PKM, HSPA8, RPS13, RPL34, EXT1, APLP2, RPL3, LMO7, H1-0, RPL19, RPL37, ACTG1, RPS27A, RPL31, RPS17, AFF1, CALM1, RPL9, RPS27,
EEF1G, CANX, KTN1, RACK1, EIF1, RPL8, RPL4, ERC2, MUC13, RPS23, RPL37A, MT2A, RPL11, RPL7A, RPS29, RPLP0, RPL7, RPS25, NEDD4L, RPL18, RPS24, RPL5, RPS16, TXNIP, LGR4,
RPL28, HSPD1, RPS2, RPL36, RPL32, RPS4X, RPL27A, SFTPA2, RPL35, RPS14, ZSWIM6, RPL13A, MYL6, NEBL, CRIM1, ISG15, RPL17-C18orf32, TPM3, PDIA4, NPM1, ARHGEF12, RPS11, PDZD8, RPS5, ARL6IP1

Decreased expression (100):
NPSR1, CEMIP, NALF1, GRIN2B, GREB1L, FLNB, ITGA6, CD55, ANTXR2, AGAP1, GMDS, MUC6, GPHN, MUC5AC, ANXA2, VCL, RNF217, TNS4, CALB1, SLC7A11, LAMA4, GPRC5A, MAML2, PPARG, ONECUT3,
BCAT1, SLC35F3, ITGB4, NCOR1, PRELID2, LRCH1, PHLDA1, EHBP1, SLCO1B3, RIN2, BAZ2B, NDRG1, MSI2, PRSS3, ARHGAP6, PTPRK, FUT8, APBB2, FERMT1, PITPNC1, SH3D19, ALCAM, FAT1, NFIA, MAML3,
SLCO1B3-SLCO1B7, RNF43, MUC17, CADPS, PTPRR, PDLIM5, ESYT2, PARD3, CCNY, BIRC6, PTPRB, ANK3, DENND1A, MGAT5, MDM2, CLOCK, LPP, PATJ, FBXW7, CDC42BPA, MED13L, DLG1, IMMP2L, DIAPH2, AP3B1,
FAM13A, POF1B, MBD5, SAMD5, CYP3A5, MON2, SNTB1, RBPJ, ACTN4, SLC2A1, PSD3, GBE1, THSD4, SLC35A3, RALGPS2, CCSER1, ARID1B, TBC1D22A, FHL2, RAP1B, LRBA, PTPRE, BRWD1, ANXA3, PDE4D
